Gene list: CPC014 MCF7 6H-a2478-10.0
Species: Homo sapiens
Database: Enrichr library LINCS L1000 Chem Pert
Set type: genes differentially expressed after treatment with a drug or compound
Resource: https://clue.io/

Up-regulated or higher (75):
ABCC8, FBXO42, ZC3H7B, COPZ2, EXOG, ABCC3, IL17RB, GOLGA2, SIRT3, PKLR, ATG4A, DHRS12, H2AX, GAPDH, AGPAT1, CRH, ATF2, AKR1C3, LAMP2, SNHG20, PTK2B, BTN3A2, DCUN1D4, DECR2, TMEM144,
PLS1, TAF7L, EN2, FLJ42627, IFT122, EMC8, SOX11, PPP6R1, IL2RB, CACNA1G, FXR1, CCDC144A, TATDN2, TEAD3, GLO1, AGRN, LHX1, GRN, GBE1, KAT8, CHRNA3, CD93, PATJ, KCNA2, CFH,
BAX, C1QL1, ITSN1, C6orf120, PRR5, POGLUT2, DST, ATP6V0A1, FAM182B, TCL6, CDC20, GYG2, DNAH3, EPHA3, BNIP3, MACROH2A1, CCNA2, GRIP2, AKAP10, DPT, CTBP2, MELK, RBM6, GHR, CEP85

Down-regulated or lower (42):
AAGAB, AASDHPPT, ABO, ADAMTS6, ALX3, ASGR1, ATP6V0D1, BCL2L10, CALML5, CCHCR1, CD7, CHAC1, CISD1, CRCT1, CROCC, CSRP3, CTNND1, ERAP1, FAM163A, GABRQ, HFE, HLA-DRA, HOXA10, HUNK, HUS1,
INTS9, JMJD6, METRN, MNAT1, NCR1, NUSAP1, PCM1, POLR2I, RFC2, RFX5, SHB, TJAP1, TUBB6, UBE2L6, UFM1, VIPAS39, ZNF821
